# AC-41-IB85_0.1uM

Organism: Homo sapiens
Source: Harmonizome dataset NIBR DRUG-seq U2OS MoA Box Gene Expression Profiles
Set type: drug perturbation
Association: gene-drug perturbation associations by differential expression of gene following drug perturbation
Measurement: gene expression by RNA-seq

Dose=0.1uM, 25-Hydroxycholesterol, Apoptosis Inducers;IL-8 Modulators;TNF-alpha Release Inhibitors;Cholesterol Biosynthesis Inhibitors;3-hydroxy-3-methylglutaryl-CoA reductase Inhibitors targeting HMGCR, RORC, RORA (Novartis, 65094)

Increased expression (3):
- RPS9 (ribosomal protein S9)
- COX7C (cytochrome c oxidase subunit 7C)
- DCTN2 (dynactin subunit 2)

Link: https://pubchem.ncbi.nlm.nih.gov/compound/65094
